Organism: Homo sapiens
Source: Harmonizome dataset CMAP Signatures of Differentially Expressed Genes for Small Molecules
Set type: small molecule perturbation
Association: gene-small molecule associations by differential expression of gene following small molecule perturbation
Measurement: gene expression by microarray

Increased expression (96):
AAGAB, ABCA2, ABCC2, ACAN, ADAM20, ADCY9, ALDH7A1, ALG12, ANGPTL2, ARFGEF2, ARNT, ATP9A, AURKA, BTG2, CAMKK2, CAMSAP2, CCDC106, CD200, CDV3, CEND1, CFAP69, CRABP2, CTNND1, CXCL6, DDX3X,
DNAAF1, DNAI2, DPF3, DRC4, EED, EFR3B, EIF5A2, ELOA2, EML2, EXOSC2, EZH1, FADS3, FCMR, FHL1, FOXC1, GID4, GPM6B, GPR132, GPRIN2, H3C8, HFE, IFITM1, IGFBP3, IL11, KCTD20,
KIR2DL5A, LILRB3, LOC730101, MAML3, MASP1, MBL1P, MTSS1, MVD, NEK9, NF2, NPC1, NRCAM, OLFM1, OPN1SW, P2RY6, PDLIM1, PDLIM3, PDPN, PLD3, PLEKHF1, PPP2R2B, PSG9, PTPRA, RAB6B, RHOBTB3,
SCAND2P, SCN5A, SENP7, SIGLEC9, SIL1, SLC12A4, SLC66A1, SMR3A, TANC2, TBC1D16, THSD7A, TSPAN4, UNC45A, USP46, UTP18, VPS41, VPS45, WNT8B, YY1, ZBTB18, ZNF185

Decreased expression (100):
ACP3, AHCTF1, AMH, AP5S1, ARHGEF3, BAHD1, BPI, BSPRY, CCDC69, CCDC71, CD79A, CHRNA10, CLCN2, CLEC4E, CNNM1, COL9A2, COLQ, CRELD1, CRY2, CTSO, CTSV, DDX60, DGCR11, DNM3, DUSP8,
DYRK3, EFNB2, EXOSC1, F13A1, FANCE, FGL1, FKBPL, GJA8, GNG7, GNRH1, GPATCH3, GPX2, HEMK2, HERC6, HNRNPA3P1, HROB, IFI6, INO80D, ISG15, KLHL21, KLHL28, LIME1, LRCH1, LRRC20, LZTS3,
MAGOHB, MAPK10, MAPK3, MEFV, MIR22HG, MRAS, MREG, MXD3, NECTIN2, NUBP2, PAFAH1B2, PDZD7, PEX26, PGGHG, PGGT1B, PGP, PHF1, PITX2, PNOC, POLL, QTRT1, REC8, RHOB, RTL10, SGCG,
SNAI1, SNAPC2, SPR, STAT5A, STEEP1, TAB1, TCTN1, TESK1, TFAP4, TLE5, TMEM209, TNFSF9, TTLL1, UAP1L1, USB1, YY2, ZBTB25, ZDHHC14, ZMAT5, ZNF219, ZNF345, ZNF35, ZNF493, ZNF552, ZNF580

Gene list: pilocarpine-2438
